Organism: Homo sapiens
Source: Enrichr library RNAseq Automatic GEO Signatures Human
Set type: genes differentially expressed between conditions of a GEO RNA-seq study

Up-regulated or higher (250):
ARRDC3, WDR43, NFKBIA, SGK1, MAP4K3, ZSWIM6, IL6ST, EIF2AK3, NR4A1, RABGEF1, ARHGAP21, CREM, RUMY1, ERF, ATP2A2, PLAUR, HIF1A, NFATC1, HOMER1, RCAN1, AC141586.5, EMD, ZBTB38, TXNL4B, CCL4L2,
GADD45B, NAMPT, BTG3, MYC, CD109, SRSF7, CYLD, GOLIM4, CXCL3, GBP2, DUSP16, ATP1B1, ZNF697, TNFSF4, TMEM217, DTL, PRMT9, CYTH3, ARID5B, GK, CD69, PHLDA1, PGAP1, CSF1, WTAP,
ATP13A3, HINT3, ZBTB21, CCL2, RAP1B, SLC25A25, SGMS2, IL13, STX4, PALLD, DSE, ACSL1, ENC1, ITPRIP, KLF10, IFRD1, ST3GAL6, PIM3, BTG2, CXCL2, MRPL32, TSPYL2, TRIB1, SYAP1, MAFF,
JARID2, MAT2A, ATP2B1, KLF6, CSNK1G3, IDI1, FOSL2, CAVIN2, PPAN, XIRP1, SRD5A3, NOP16, AGO2, DUSP5, CDK17, REL, MAPK6, MDM2, NFKBID, ARK2N, SNX9, PPP1R15B, FST, HMGCS1, TRAF5,
TAPT1, NFKB1, SYNJ2, DNAJB4, MAP2K3, LBH, UAP1, PPRC1, FEM1B, SBDS, SLC19A2, SNUPN, SDCBP, HMGCR, SPATA13, NEDD9, DNAJB9, CLCF1, NR4A3, BTAF1, EGR3, CCL3, KIF21A, PLK3, PGM3,
PPARD, CD83, PMM2, MARCHF3, ARID5A, SRXN1, KPNA2, BLTP3B, NFIL3, NINJ1, FOXF1, SLC7A11, FHL2, TRAF1, IRAK2, DOT1L, ABL2, TEC, JOSD1, ADIPOR2, FNDC3A, F3, SPRY2, SERPINE1, SELENOK,
LIF, CPEB2, CLDND1, PHF6, SORBS1, TUBB2A, GLS, RANBP2, CHSY1, ATP1B3, ZNF33A, GEM, PPP1R15A, BIRC3, SMOX, EGR2, PTP4A1, GADD45A, TP53INP2, SQLE, CCL4, CSRNP1, RGS2, GNA13, OTUD7B,
LMNB1, ARL5B, NTRK1, JUN, CCL1, PNPLA8, PLAGL1, PIKFYVE, SPAG9, CRY1, MAP3K8, ODC1, PTPN1, HEG1, PMPCA, DPH1, ZNF704, USP12, B3GNT5, LRRC8B, YRDC, CD55, RBKS, CEMIP2, NDEL1,
RBBP8, EMP1, ANKRD28, ITGAV, RLF, VPS37B, TET2, CSF2, KBTBD8, SYNJ1, FGL2, MAP4K5, NABP1, CDC6, PIGA, DSEL, MSMO1, RGCC, SNX33, SPAG5, SRGAP1, SBDSP1, PTGS2, GCSAML, CPEB4,
OSM, INHBA, NR4A2, CYP51A1, ADAM17, CITED2, STARD4, TRIM24, ICAM1, ELL2, CYCS, EVI2A, KDM6B, CCL3L3, STK38L, FYN, CHD1, INSIG1, ZFAND2A, CYB5D1, CXCL8, LDLR, HBP1, C17orf107, UQCC4

Down-regulated or lower (250):
SH3BP5L ANKRA2 PML RP11-504P24.3 UBXN10 NSD3 SOX4 EXTL3 CHST2 TRANK1 SASH3 INKA1 FPGT GIMAP2 DOK3 SMARCAL1 CREBRF BTBD7 IRF2BPL ACAP2 PGPEP1 ZBTB4 MTMR4 DOK1 NOL4L
PIK3CG IKZF2 PLIN2 IL16 TRAF3IP3 ZEB2 PEAK3 GFI1 ASPHD2 GCNT1 ZNF862 GIT2 GAPT SAP30L SUFU VAV1 SLC8A3 RASSF1 RNF166 NHSL3 ZMYM1 CFTR ZBTB37 POLI ZKSCAN3
IFIT2 PYGO2 RALGDS BTN2A3P HHEX FOXN2 ORAI3 FAM117A MAPK14 COG2 TNRC6B PAFAH2 ZYG11B GTF3C2 CDADC1 TRIM47 FAM111A FAM53B SSH2 PURA RAP2B ARAP3 SYNRG TGFBRAP1 CCM2
FAM217B RNASEL CRBN MBLAC2 RHOBTB2 ZDHHC7 P2RY1 ARRB1 PAQR7 SLC45A3 MARF1 CCDC68 POC5 MEGF9 MLPH ARID2 TRIM68 PDIK1L IRF9 TRAFD1 ADCY7 ZFP14 ZNF280B CKAP2 IKZF1
EHMT2 NFE2 RP11-686D22.7 RAB44 ZNRF1 MUM1 ZKSCAN4 AKNA UBN2 PHAF1 LATS1 FGD3 KLHL24 MTCL2 MLLT10 ZNF618 CCND1 FAM110A TRIB2 STX3 MXD4 ZNF521 ZNF740 ZSCAN26 SLF2
TIGD2 CYREN TRIM21 PGBD5 ATF7IP NSD1 TEF SLC25A30 SPHK2 ZNF821 BRD3 TMEM131L CACNA2D1 TRAM2 CDK15 MTFR1L KDM4A DNAAF10 NHSL2 ZNF652 PATZ1 WDR81 CEP250 IFIH1 TBCK
COG4 TMEM140 CCNG2 ARAP1 ZNF217 ZMYM3 HOXB4 PHF12 LYL1 NPRL2 CASP8 IRF2 RGS19 RNF146 SYK TASOR PIK3IP1 RUBCN APC KCNE3 PIK3R6 ZNF362 AMBRA1 H2AC13 TRIM65
CD200R1 FOXK1 RP11-686D22.3 STK38 USF1 TLDC2 SLFN5 TRIM32 TRIM34 TAB1 JADE2 USP30 KIAA0040 ZNF439 VPS11 HEATR6 ELK4 KBTBD6 MAVS FLI1 CAMK2G KCNK6 DIS3L NUP50 FAM124B
DEPDC5 MBTD1 SUOX DISC1 LPCAT1 ZBTB44 MOB3A MAML1 POU2F1 MRPL16 TBC1D2B C16orf54 GBP3 ZNF138 BRD8 PPP1R3B LDAH MEIS2 NRROS PTAFR ZNF792 NDST2 MBP CYBC1 THAP11
PHIP IFIT3 KDM3B NIF3L1 BTN3A1 FANCF ARHGAP30 TEX2 AC006978.6 SIPA1 ZNF292 TBC1D14 CTR9 BORCS6 UBE4B SLFN12 KMT2A CARD6 LDLRAD4 CARD8 SP110 TSPAN14 ZNF710 PCTP ZNF318

Set: Transcriptomic Peripheral Blood-Derived Mast GSE125887 2
Study: GSE125887
